# CPC006 HA1E 6H-BRD-K94325918-10.0

Organism: Homo sapiens
Source: Enrichr library LINCS L1000 Chem Pert
Set type: genes differentially expressed after treatment with a drug or compound
Resource: https://clue.io/

Up-regulated or higher (87):
RBM15B, TMCO1, CEP170, CD84, CASP5, PUDP, GJB1, JPT2, UBE2C, ARHGAP25, DMAC2L, SLC27A3, CCND3, DHTKD1, MAPRE3, POLD4, SMNDC1, NPC1, ANP32A, FOXO1, UTP14A, C5, CEP57, AURKB, GLRX3,
EPOR, ATG12, PTPN6, HADHA, CMAS, FCER1G, ATP6V1E1, ALDOB, RAD51C, MNAT1, MCM3, ARMC9, CTF1, PTK2B, CEP76, AP2S1, DOK5, EVL, GOLGA2, ARHGAP19, CCL25, AP3S2, CARMIL1, NR3C1, JMJD6,
ABCA5, ADH5, ASRGL1, HEMK1, ADCY10, SLC35A1, CCHCR1, UBQLN2, HDAC6, ADCY2, CSH1, FKSG49, FBXL12, CDHR1, GLE1, RAB3GAP1, LSM14A, CASP1, GYS1, DNAI2, ERLIN1, COPS7A, OGFOD3, CA4, BRD3OS,
ISOC1, GPC1, HNF4G, CCR9, HFE, ABCA4, KIF5C, PRC1, SYNGR3, TMEM97, AKR1B1, CCT6A

Down-regulated or lower (43):
- EEF1D (eukaryotic translation elongation factor 1 delta)
- EYA2 (EYA transcriptional coactivator and phosphatase 2)
- AMOT (angiomotin)
- CLN3 (CLN3 lysosomal/endosomal transmembrane protein, battenin)
- RECK (reversion inducing cysteine rich protein with kazal motifs)
- C11orf71 (chromosome 11 open reading frame 71)
- DDAH1 (dimethylarginine dimethylaminohydrolase 1)
- RADX (RPA1 related single stranded DNA binding protein, X-linked)
- CALM3 (calmodulin 3)
- ARHGAP33 (Rho GTPase activating protein 33)
- HBB (hemoglobin subunit beta)
- GM2A (ganglioside GM2 activator)
- CALCRL (calcitonin receptor like receptor)
- KLHL20 (kelch like family member 20)
- GTF2E2 (general transcription factor IIE subunit 2)
- H2BC8 (H2B clustered histone 8)
- CCDC59 (coiled-coil domain containing 59)
- PRCP (prolylcarboxypeptidase)
- ID4 (inhibitor of DNA binding 4)
- TEAD3 (TEA domain transcription factor 3)
- CACYBP (calcyclin binding protein)
- AKAP13 (A-kinase anchoring protein 13)
- DNAJC22 (DnaJ heat shock protein family (Hsp40) member C22)
- IER3IP1 (immediate early response 3 interacting protein 1)
- HEY2 (hes related family bHLH transcription factor with YRPW motif 2)
- ABCC8 (ATP binding cassette subfamily C member 8)
- CALHM2 (calcium homeostasis modulator family member 2)
- CPNE6 (copine 6)
- CTAGE11P (CTAGE family member 11, pseudogene)
- NUS1P3 (NUS1 pseudogene 3)
- COL4A3 (collagen type IV alpha 3 chain)
- TSKU (tsukushi, small leucine rich proteoglycan)
- CD3E (CD3 epsilon subunit of T-cell receptor complex)
- CDKL3 (cyclin dependent kinase like 3)
- ATP6V0E1 (ATPase H+ transporting V0 subunit e1)
- MPC1 (mitochondrial pyruvate carrier 1)
- KDSR (3-ketodihydrosphingosine reductase)
- ALPL (alkaline phosphatase, biomineralization associated)
- LINC01565 (long independently transcribed non-coding RNA 1565)
- PPWD1 (peptidylprolyl isomerase domain and WD repeat containing 1)
- AGER (advanced glycosylation end-product specific receptor)
- LILRB3 (leukocyte immunoglobulin like receptor B3)
- TP53BP1 (tumor protein p53 binding protein 1)
